Set: Mouse Cortex Mature Oligodendrocyte Markers PMID19013282
Species: Mus musculus
Database: Enrichr library HDSigDB Mouse 2021
Study: PMID:19013282
Set type: gene signatures collected for Huntington's disease research
Resource: https://www.hdinhd.org/

Genes (1608):
Aamdc, Aars2, Abca2, Abhd14a, Abhd4, Abhd5, Abl1, Abtb2, Acap2, Aco1, Acot1, Acrbp, Acss2, Actl6a, Actr8, Acy1, Acy3, Ada, Adam17, Adamts4, Adamtsl1, Adamtsl4, Adat3, Adgrv1, Adh5,
Adi1, Adipor1, Adipor2, Ado, Adpgk, Afap1l1, Afap1l2, Aga, Agap1, Agmo, Agpat4, Agtrap, Aif1l, Ak2, Ak3, Aldh16a1, Aldh1l2, Aldh3b1, Aldh4a1, Aldh9a1, Alg14, Anapc11, Angpt4, Ankrd12, Ankrd13a,
Ankrd39, Ankrd54, Ankub1, Anln, Ano10, Ano4, Ap1s2, Ap2a1, Ap2s1, Apba3, Aph1a, Aplp1, Apod, Apool, Araf, Arfgap3, Arhgap23, Arhgap27, Arhgef10, Arhgef19, Arhgef25, Arhgef40, Arl2, Arrdc3, Arsg,
Arsk, As3mt, Aspa, Aspscr1, Asrgl1, Atat1, Atg4a-ps, Atg4b, Atg4c, Atn1, Atox1, Atp10b, Atp11a, Atp1b3, Atp2c1, Atpsckmt, Atraid, Aup1, Aven, AW551984, B3galt5, B3gnt9, Bace1, Bag3, Banf1,
Bcan, Bcap31, Bcas1, Bcat1, Bche, Bckdha, Bckdk, Bcl10, Bcl2l1, Bcl7c, Bet1, Bfar, Bfsp2, Bicc1, Bicd2, Bin1, Bloc1s1, Bloc1s4, Bmf, Bmp2k, Bmp4, Bnip3l, Bola1, Bola2, Borcs8,
Bpgm, Brap, Brca1, Brdt, Bri3, Btd, Bub3, Bud31, C1ql1, C1qtnf5, C4b, Cab39l, Calcoco1, Calcrl, Camk1, Camkmt, Capzb, Card19, Carhsp1, Carns1, Caskin2, Casq1, Cat, Cav1, Cavin3,
Cbx2, Ccdc12, Ccdc13, Ccdc50, Ccdc89, Ccna2, Ccndbp1, Ccp110, Ccr2, Cd151, Cd320, Cd81, Cd82, Cd9, Cdc20, Cdc37l1, Cdc42ep1, Cdc42ep2, Cdc42se1, Cdca5, Cdh19, Cdh20, Cdk18, Cdk2ap2, Cdk4,
Cdk5, Cdk5rap2, Cdkal1, Cdkn2c, Cdo1, Cdr2, Cdr2l, Cds2, Cdt1, Cebpd, Cela1, Cenpx, Cep95, Cerox1, Cers2, Cggbp1, Chaserr, Chchd1, Chchd3, Chd1l, Chd7, Chdh, Chmp1b, Chmp2a, Chn2,
Chst14, Chst8, Ciao2a, Ciapin1, Cib1, Cilk1, Cklf, Clcc1, Cldn11, Cldn14, Cldnd1, Clic4, Clip3, Clmn, Cln3, Cln5, Cln8, Cltrn, Cmtm5, Cnih4, Cnksr3, Cnn3, Cnp, Cnpy4, Cntn1,
Cntn2, Coa3, Cobl, Cobll1, Cog4, Col9a3, Commd1, Commd2, Commd3, Cope, Coprs, Coro1b, Coro1c, Cox16, Cox19, Cpm, Cpox, Cpq, Cpt2, Cr1l, Cradd, Crat, Creld2, Cryab, Crybg2,
Csf1, Csf1r, Cspg4, Csrp1, Cstb, Ctdsp1, Ctdsp2, Ctnna1, Ctsa, Ctsf, Ctsk, Ctsz, Cttnbp2nl, Cuta, Cwf19l1, Cyb5b, Cybc1, Cyp20a1, Cyp27a1, Cyp39a1, Cystm1, Cyth1, Daam2, Dad1, Dapk2,
Dazap1, Dazap2, Dbf4, Dbi, Dbndd2, Dcaf4, Dcaf7, Dclre1b, Dcp1b, Dcps, Dcun1d5, Dcxr, Dda1, Ddah2, Ddc, Ddit3, Ddost, Ddr1, Ddrgk1, Ddt, Ddx39a, Decr1, Degs1l, Dele1, Dennd11,
Dennd2a, Depdc1b, Depdc5, Depdc7, Dera, Derl1, Derl2, Desi1, Dguok, Dhcr7, Dhfr, Dhrs7b, Dhx16, Dhx37, Diablo, Dip2a, Dixdc1, Dlg5, Dmwd, Dnaaf2, Dnaaf5, Dnajb11, Dnajb2, Dnajc17, Dnajc19,
Dnajc24, Dnajc3, Dnm2, Dnm3, Dnpep, Dnph1, Dock1, Dock10, Dock5, Dph3, Dpyd, Dram2, Drg2, Dscaml1, Dtx2, Dtymk, Dusp10, Dusp15, Dusp16, Dusp19, E2f5, Ebna1bp2, Ebp, Ebpl, Ecd,
Ece2, Ech1, Eci3, Edem1, Edem2, Edf1, Edil3, Eef1d, Efcab14, Efcab7, Efhd1, Efna1, Efnb3, Efs, Egfr, Egln3, Ehd1, Eif4a3l1, Eif4e2, Eif4h, Elmod3, Eloa, Elob, Elovl1, Elovl7,
Emc8, Emg1, Emid1, Emilin2, Eml1, Endod1, Enpp1, Enpp2, Enpp3, Enpp4, Enpp6, Entpd5, Epb41l3, Ephb1, Epn2, Erbb3, Erbin, Ercc1, Erg28, Ergic1, Ergic3, Ermn, Ermp1, Errfi1, Esrp1,
Etfb, Etfrf1, Ethe1, Etv1, Evi2a, Exoc6, Exoc7, Exosc10, Exosc5, Fa2h, Faap100, Fabp5, Fadd, Fads6, Fah, Faim, Fam107b, Fam117a, Fam178b, Fam234a, Fam234b, Fam3a, Fam53b, Fam89a, Fancc,
Fance, Farp2, Fars2, Fasn, Fbrs, Fbxo36, Fbxo7, Fbxw8, Fcho1, Fdps, Fdxr, Fech, Fermt2, Fez1, Fgf1, Fgf7, Fgfr2, Fhdc1, Fibp, Fis1, Fkbp15, Fkbp1a, Flii, Fmnl2, Fnbp1,
Fntb, Foxn3, Foxo4, Frmd4b, Frmd5, Frmd8, Fscn1, Fstl3, Fuca1, Fut10, Fzd7, G0s2, Gab1, Gabarap, Gabrr2, Gal3st1, Galk1, Galnt6, Galr3, Gamt, Garem2, Garre1, Gart, Gatad2a, Gatm,
Gcat, Gdpd3, Gemin4, Get4, Gfer, Gfra1, Ggh, Ggnbp1, Ghdc, Ginm1, Gins2, Gins4, Gjb1, Gjc2, Gkap1, Gla, Gle1, Glmp, Glo1, Glod4, Gltp, Glul, Gna12, Gnai2, Gnao1,
Gng11, Gng12, Gng5, Gng8, Gnpnat1, Gnptab, Golga7, Gosr1, Gosr2, Gpank1, Gpatch2, Gpd1, Gphn, Gpm6b, Gpr107, Gpr137b, Gpr17, Gpr37, Gpr62, Gprc5b, Gps2, Gpt, Gpt2, Gpx7, Grb14,
Grhpr, Grn, Gsn, Gss, Gstk1, Gstm2, Gsto2, Gstp1, Gtf2i, Gtf3a, Gtf3c5, Gusb, H2ac19, H2aj, H2az2, H2bc14, H2bc15, H2bc21, H2bc6, H3c13, H3c14, H4c14, H4c2, H4c6, Hacd1,
Hacl1, Hacl2, Hadh, Hadha, Hapln2, Haus8, Hcfc2, Hcn2, Hdac1, Hebp1, Hepacam, Herpud2, Hhatl, Hhip, Hibadh, Hif1an, Hint3, Hip1, Hmbs, Hmgcl, Hmgn2, Hmox2, Homer3, Hopx, Hps6,
Hs3st1, Hsbp1, Hsd17b10, Hsd17b11, Hsd17b4, Hsd3b7, Hsf1, Hspa1b, Hspa5, Hspbap1, Hspe1-rs1, Hspg2, Htatip2, Htra1, Htra3, Hyal1, Hyi, Iah1, Ifi27l2b, Ifi30, Ifnar2, Ifngr2, Ift25, Ift43, Ift80,
Iftap, Igflr1, Iglon5, Il12rb1, Il17rb, Il18, Il1rap, Il33, Ilk, Imp3, Imp4, Inava, Ing4, Inip, Inka1, Inpp1, Inpp5k, Insc, Ints14, Ints7, Iqsec2, Irf3, Itfg2, Itgb1bp1, Itgb3bp,
Itgb4, Itih3, Itpk1, Itpkc, Itsn2, Jam3, Jmjd7, Josd2, Jpt2, Jrk, Jtb, Kat2b, Kazn, Kcnc3, Kcnj10, Kcnk13, Kcnq2, Kctd13, Kctd3, Kdelr2, Kif13a, Klc1, Klhl4, Klk6, Knstrn,
Krcc1, Krtcap2, Kyat3, Lad1, Lage3, Lama2, Lamp1, Lamp2, Lap3, Larp6, Lats2, Lbh, Lbr, Lcat, Lcmt2, Lcp1, Lct, Ldah, Ldb3, Ldlrad4, Ldlrap1, Lefty1, Leng1, Leprot, Lgals2,
Lgals8, Lgi3, Lgmn, Lig3, Limd1, Lims2, Lipa, Lipt2, Litaf, Llgl1, Lman1, Lmf1, Lmf2, Lpar1, Lpar6, Lpcat2, Lrch4, Lrig3, Lrmda, Lrp10, Lrp4, Lrrc1, Lrrc4b, Lrrc61, Lrrn1,
Lsm10, Lsm3, Lsm5, Luc7l, Ly6g6d, Lyrm2, Lzts2, M6pr, Macrod1, Mad2l2, Maf1, Mag, Magt1, Mal, Malsu1, Manba, Manf, Map10, Map2k7, Map3k11, Map4k4, Map4k5, Map7, Map7d1, Mapk3,
Mapk8ip1, Mapkapk2, Marchf8, Marcksl1, Mast4, Mat2a, Mavs, Mbd6, Mboat1, Mbp, Mcam, Mcee, Mcm3, Mcm4, Mcm6, Mcm7, Mcmbp, Mcrip1, Mdk, Me2, Meaf6, Med20, Med27, Med29, Med30,
Med31, Med8, Med9, Mef2b, Mepce, Mettl1, Mettl15, Mettl22, Mettl23, Mfrp, Mfsd2a, Micall1, Micu2, Mid1ip1, Mif4gd, Mindy1, Mipol1, Mir1199, Misp3, Mki67, Mks1, Mlec, Mlh1, Mlycd, Mmp15,
Mmp2, Mms22l, Mob2, Mob3a, Mob3b, Mobp, Mog, Mpdu1, Mpst, Mpv17l2, Mpzl1, Mrpl14, Mrpl28, Mrpl35, Mrpl36, Mrpl43, Mrpl48, Mrpl55, Mrpl58, Mrps28, Mrps31, Mrps34, Mrps6, Mrps7, Msrb1,
Mta2, Mta3, Mtcp1, Mtf1, Mtfr1, Mtfr1l, Mtg2, Mthfd2, Mthfd2l, Mthfs, Mtmr10, Mtmr2, Mtss2, Mtus1, Mvb12a, Mvk, Mvp, Mxd1, Mxd4, Mycbp, Myd88, Mydgf, Myh14, Myl12b, Mynn,
Myo1d, Myo1e, Myo6, Myorg, Myrf, Mzb1, Naa80, Nabp2, Nacad, Nacc1, Nadk, Naga, Nat1, Natd1, Naxd, Nbas, Ncam1, Ncln, Ncor1, Ndc1, Nde1, Ndor1, Ndrg1, Ndst2, Ndufa13,
Ndufa7, Necap2, Neil1, Nek3, Nfasc, Nfatc3, Nfe2l2, Nfe2l3, Nfkb2, Nfkbia, Nfkbib, Nfx1, Ngdn, Nid1, Ninj2, Nipa1, Nipal4, Nipsnap3b, Nkain1, Nkd1, Nkiras2, Nkx2-2, Nkx6-2, Nme3, Nme6,
Nmral1, Nmrk1, Nod1, Nol3, Nol7, Nol8, Noxo1, Npb, Npc1, Npc2, Npepl1, Nr1h2, Nras, Nrbp2, Nrtn, Nsd2, Nsmce1, Nsmce4a, Nsmf, Nthl1, Nubp1, Nubp2, Nucb1, Nudt13, Nudt14,
Nudt16l1, Nudt22, Nudt4, Nudt7, Nudt8, Nutf2, Ocel1, Ogfod3, Olfml1, Olig1, Olig2, Omg, Opalin, Orai1, Ormdl2, Oser1, Osgep, Osgin2, Ostc, Ostf1, Otud7b, P2rx4, P3h4, P4hb, Pacc1,
Pacs2, Pacsin3, Padi2, Pak4, Paox, Papss1, Paqr4, Pard3, Parvb, Patz1, Paxx, Pbdc1, Pbk, Pcbp4, Pcid2, Pcolce2, Pcp2, Pcsk6, Pcsk7, Pcyt2, Pdcd6ip, Pde6d, Pde8a, Pdgfa, Pdgfra,
Pdk3, Pdk4, Pdlim1, Pdlim2, Pdrg1, Pdxk, Pet100, Pex16, Pex2, Pex5l, Pgls, Pgp, Phc1, Phc2, Phf10, Phf5a, Phgdh, Phlda3, Phldb1, Phlpp1, Phyhipl, Phykpl, Pi4k2b, Pias4, Piga,
Pigc, Pigp, Pigs, Pigu, Pigv, Pigz, Pim3, Pip4k2a, Pkn1, Pla2g3, Pla2g4a, Plaat3, Plaur, Plbd2, Plcg2, Plcl1, Pld1, Plekhb1, Plekhf1, Plekhg1, Plekhg3, Plekhh1, Plekhj1, Plin3, Plin4,
Plin5, Plk3, Pllp, Plod1, Plod3, Plp1, Plpp2, Pls1, Plxdc2, Plxnb3, Pmp22, Pms1, Pnkd, Pnkp, Pnlip, Pnpla2, Poc1b, Pofut2, Poglut2, Pold2, Pold4, Pole2, Polg2, Polr2d, Polr2f,
Polr2i, Polr3d, Polr3e, Polrmt, Pon2, Pop4, Pou3f1, Ppard, Ppcdc, Ppcs, Ppfibp2, Ppib, Ppihl, Ppil2, Ppp1r14a, Ppp1r15a, Ppp1r17, Ppp1r18, Ppp1r35, Ppp1r3e, Ppp1r8, Ppp2r2d, Ppp3cb, Ppp6r2, Ppt2,
Prag1, Prdx1, Prdx4, Prim1, Prim2, Prima1, Prkcq, Prkcsh, Prkcz, Prkd3, Prpf8, Prpsap1, Prr18, Prr5l, Prrc1, Prrc2a, Prrg1, Prxl2c, Psat1, Psen1, Psenen, Pskh1, Psmb1, Psmd8, Psph,
Pter, Ptgds, Ptger1, Ptov1, Ptpdc1, Ptprd, Ptprk, Pttg1ip, Puf60, Pxmp2, Pxmp4, Pxn, Pycr1, Pycr2, Qdpr, Qpct, Rab10, Rab29, Rab31, Rab33a, Rab37, Rab4a, Rab4b, Rab7b, Rabac1,
Rac1, Rad1, Rad51d, Ralgds, Rap1a, Rapgef3, Rasgrp2, Rasgrp3, Rasl12, Rassf2, Rassf4, Rbbp9, Rbks, Rbm18, Rbx1, Rcan2, Rdh12, Rdh5, Rdm1, Rdx, Reep3, Reep5, Rela, Relb, Rer1,
Rexo2, Rfc4, Rffl, Rftn1, Rftn2, Rfxank, Rgcc, Rgma, Rgs3, Rhoa, Rhob, Rhobtb3, Rhoc, Rhog, Rhoj, Rhou, Rhpn2, Ring1, Rit1, Rnaseh2b, Rnaseh2c, Rnasek, Rnf122, Rnf125, Rnf13,
Rnf130, Rnf135, Rnf138rt1, Rnf141, Rnf220, Rnf225, Rnf5, Rnf7, Rnls, Rnpc3, Rnpepl1, Rpl13, Rpl18, Rpl27, Rpl36, Rpl37a, Rpn1, Rpp21, Rpp30, Rpp40, Rps10, Rps15, Rps18, Rps26, Rps27l,
Rps5, Rps6, Rrp36, Rsu1, Rtcb, Rtkn2, Ruvbl2, Ryk, S100a1, S100a13, S100a16, S100a4, S100a6, S100b, S1pr5, Sack1d, Sall1, Samd1, Samd4b, Sap18, Sar1a, Sass6, Sat2, Sbf1, Scamp2,
Scamp4, Scamp5, Scarb2, Sccpdh, Scly, Scn4a, Scnm1, Scp2, Scrg1, Scyl1, Scyl3, Sdf2l1, Sec11c, Sec61b, Secisbp2, Secisbp2l, Seh1l, Selenbp1, Selenof, Selenom, Selenon, Selenoo, Selenop, Selenos, Sema4d,
Sema6a, Sema6d, Sephs1, Septin10, Septin4, Septin7, Septin8, Serf2, Serinc4, Serinc5, Serp1, Serpind1, Sez6l2, Sft2d1, Sft2d2, Sgce, Sgk1, Sgk2, Sgk3, Sh2b2, Sh2d3c, Sh3bgrl3, Sh3bp2, Sh3bp4, Sh3gl1,
Sh3gl3, Sh3glb1, Sh3tc2, Shb, Shisa4, Shkbp1, Shmt1, Shroom3, Shtn1, Siah2, Sirt2, Siva1, Slain1, Slc10a7, Slc12a2, Slc12a9, Slc13a5, Slc15a4, Slc16a11, Slc20a2, Slc22a5, Slc24a2, Slc25a1, Slc25a10, Slc25a13,
Slc25a19, Slc25a27, Slc25a29, Slc25a32, Slc25a38, Slc25a39, Slc2a1, Slc30a7, Slc33a2, Slc34a3, Slc35a2, Slc35a3, Slc35a5, Slc35b2, Slc35e4, Slc35f6, Slc38a10, Slc38a2, Slc38a9, Slc39a1, Slc44a1, Slc45a3, Slc48a1, Slc49a4, Slc4a2,
Slc50a1, Slc52a2, Slc5a11, Slc66a1, Slc68a1, Slc68a2, Slc6a8, Slc6a9, Slc72a1, Slc75a1, Slc9d1, Slco2b1, Slco3a1, Slirp, Slpi, Slu7, Slx1b, Smad7, Smarcb1, Smarcd2, Smco3, Smdt1, Smim1, Smim11, Smim26,
Smoc1, Smox, Smtnl2, Snapc2, Snapin, Snrnp40, Snrpb, Snx1, Snx15, Snx22, Snx24, Snx33, Snx6, Snx8, Snx9, Sorbs3, Sort1, Sox10, Sox3, Sox8, Sp2, Spacdr, Spata6, Sphk2, Spidr,
Spns2, Spry1, Spsb1, Sptbn1, Sptlc2, Srd5a1, Srd5a3, Srebf2, Sri, Srp14, Srprb, Ss18, Ss18l2, Ssna1, Sspn, Ssr4, St18, St3gal4, St6gal1, St6galnac3, St7l, Stambp, Stard13, Stard3, Stim2,
Stimate, Stt3a, Stx2, Stx6, Stxbp3, Stxbp6, Sulf2, Sumf2, Svil, Svip, Swt1, Syap1, Syf2, Syngr1, Syngr2, Sys1, Szrd1, Taf10, Taf8, Taf9b, Tagln2, Taldo1, Tamm41, Tax1bp3, Tbc1d14,
Tbc1d16, Tbc1d22a, Tbc1d22b, Tbc1d7, Tbrg4, Tcf3, Tcirg1, Tcn2, Tcta, Ten1, Tent5c, Tesk2, Tex261, Tfdp2, Tfpt, Tgfa, Tgfbi, Thap2, Thbs3, Thoc6, Timm10b, Timm17b, Timp2, Tjap1, Tjp2,
Tkt, Tlcd1, Tlcd3a, Tle1, Tln1, Tm2d2, Tm7sf3, Tm9sf3, Tm9sf4, Tma16, Tmbim1, Tmbim4, Tmbim6, Tmc6, Tmc7, Tmc8, Tmcc3, Tmco1, Tmed10, Tmed3, Tmed7, Tmeff1, Tmeff2, Tmem106b, Tmem109,
Tmem117, Tmem120a, Tmem123, Tmem125, Tmem128, Tmem134, Tmem141, Tmem144, Tmem151a, Tmem161a, Tmem163, Tmem176b, Tmem179b, Tmem19, Tmem192, Tmem201, Tmem205, Tmem208, Tmem209, Tmem219, Tmem223, Tmem229a, Tmem248, Tmem278, Tmem33,
Tmem38b, Tmem62, Tmem63a, Tmem97, Tmem98, Tmem9b, Tmlhe, Tmod2, Tmpo, Tmprss5, Tnfaip6, Tnfrsf13c, Tnfsf12, Tnfsf13, Tnni1, Tns1, Tns2, Tns3, Tob1, Tom1, Tor1aip1, Tpm3, Tpmt, Tppp3, Tprkb,
Tprn, Tpst1, Trabd, Tradd, Trdmt1, Trim13, Trim36, Trim59, Trim7, Triobp, Trmo, Trmt112, Tsen54, Tspan14, Tspan15, Tspan17, Tspan2, Tspo, Ttc32, Ttyh2, Tubb4a, Tubd1, Tufm, Txlna, Txndc12,
Txndc16, Txndc17, Tyk2, Tyw1, U2af1l4, Ubac2, Ubald2, Ube2a, Ube2d1, Ube2d3, Ubxn8, Uckl1, Ufsp1, Unc5b, Uqcr10, Urm1, Urod, Usp14, Usp30, Usp54, Usp6nl, Utp6, Uxt, Vamp3, Vamp5,
Vangl1, Vat1, Vgll4, Vkorc1, Vmp1, Vps25, Vps35l, Vps36, Vps53, Vps72, Wasf2, Washc3, Wbp1, Wdr1, Wdr36, Wdr46, Wdr59, Wdr70, Wdr91, Wipf1, Wipi1, Wiz, Wrap53, Wscd1, Xab2,
Xaf1, Xbp1, Xkr8, Xrcc3, Xrcc6, Ybx3, Yif1a, Yipf3, Yipf6, Yjefn3, Ywhaq, Zbtb21, Zbtb39, Zbtb7b, Zbtb8os, Zc3hav1, Zcchc24, Zdhhc12, Zdhhc20, Zdhhc24, Zdhhc9, Zfand4, Zfp36, Zfp41, Zfpm1,
Zfyve1, Zfyve21, Zkscan5, Zmat5, Zscan21, Zscan22, Zyx, Zzz3
